Organism: Homo sapiens
Source: Enrichr library LINCS L1000 Chem Pert
Set type: genes differentially expressed after treatment with a drug or compound
Resource: https://clue.io/

Up-regulated or higher (52):
- ADAM10 (ADAM metallopeptidase domain 10)
- ADCY2 (adenylate cyclase 2)
- ADH5 (alcohol dehydrogenase 5 (class III), chi polypeptide)
- AK2 (adenylate kinase 2)
- ANO3 (anoctamin 3)
- APOA1 (apolipoprotein A1)
- ASRGL1 (asparaginase and isoaspartyl peptidase 1)
- ATG12 (autophagy related 12)
- BCKDHB (branched chain keto acid dehydrogenase E1 subunit beta)
- BTF3P11 (basic transcription factor 3 pseudogene 11)
- CCL25 (C-C motif chemokine ligand 25)
- CD40 (CD40 molecule)
- CDHR1 (cadherin related family member 1)
- CPA4 (carboxypeptidase A4)
- CREB1 (cAMP responsive element binding protein 1)
- CTF1 (cardiotrophin 1)
- CYP2J2 (cytochrome P450 family 2 subfamily J member 2)
- DDX27 (DEAD-box helicase 27)
- DHRS7 (dehydrogenase/reductase 7)
- DNAH9 (dynein axonemal heavy chain 9)
- DNAJC4 (DnaJ heat shock protein family (Hsp40) member C4)
- DOCK6 (dedicator of cytokinesis 6)
- DOCK9 (dedicator of cytokinesis 9)
- ENTREP3 (endosomal transmembrane epsin interactor 3)
- ERLIN1 (ER lipid raft associated 1)
- ETF1 (eukaryotic translation termination factor 1)
- GABBR2 (gamma-aminobutyric acid type B receptor subunit 2)
- GRID2 (glutamate ionotropic receptor delta type subunit 2)
- GRIK1 (glutamate ionotropic receptor kainate type subunit 1)
- HADHA (hydroxyacyl-CoA dehydrogenase trifunctional multienzyme complex subunit alpha)
- JUN (Jun proto-oncogene, AP-1 transcription factor subunit)
- KIF18B (kinesin family member 18B)
- LHCGR (luteinizing hormone/choriogonadotropin receptor)
- MAIP1 (matrix AAA peptidase interacting protein 1)
- MVB12B (multivesicular body subunit 12B)
- OGT (O-linked N-acetylglucosamine (GlcNAc) transferase)
- OXA1L (OXA1L mitochondrial inner membrane insertase)
- PKP3 (plakophilin 3)
- PPARG (peroxisome proliferator activated receptor gamma)
- PPP1R14B (protein phosphatase 1 regulatory inhibitor subunit 14B)
- PRKAG2 (protein kinase AMP-activated non-catalytic subunit gamma 2)
- PRX (periaxin)
- PTK2B (protein tyrosine kinase 2 beta)
- PYGL (glycogen phosphorylase L)
- RBM15B (RNA binding motif protein 15B)
- RFX1 (regulatory factor X1)
- RRP8 (ribosomal RNA processing 8)
- SGF29 (SAGA complex associated factor 29)
- SLC27A3 (solute carrier family 27 member 3)
- SNCA (synuclein alpha)
- SYNGR3 (synaptogyrin 3)
- VIPAS39 (VPS33B interacting protein, apical-basolateral polarity regulator, spe-39 homolog)

Down-regulated or lower (23):
- ADAMTS7 (ADAM metallopeptidase with thrombospondin type 1 motif 7)
- ARHGAP28 (Rho GTPase activating protein 28)
- ARHGEF3 (Rho guanine nucleotide exchange factor 3)
- AVEN (apoptosis and caspase activation inhibitor)
- BCLAF1 (BCL2 associated transcription factor 1)
- BHLHE40 (basic helix-loop-helix family member e40)
- CA12 (carbonic anhydrase 12)
- CAPN10 (calpain 10)
- CHIC2 (cysteine rich hydrophobic domain 2)
- COLGALT2 (collagen beta(1-O)galactosyltransferase 2)
- CORO1A (coronin 1A)
- DKK3 (dickkopf Wnt signaling pathway inhibitor 3)
- GAPDH (glyceraldehyde-3-phosphate dehydrogenase)
- HCN2 (hyperpolarization activated cyclic nucleotide gated potassium and sodium channel 2)
- KDELR2 (KDEL endoplasmic reticulum protein retention receptor 2)
- NFATC4 (nuclear factor of activated T cells 4)
- PDE4DIP (phosphodiesterase 4D interacting protein)
- PGRMC1 (progesterone receptor membrane component 1)
- PHC1 (polyhomeotic homolog 1)
- RADX (RPA1 related single stranded DNA binding protein, X-linked)
- RUVBL1 (RuvB like AAA ATPase 1)
- ZNF862 (zinc finger protein 862)
- ZSCAN12 (zinc finger and SCAN domain containing 12)

Set: CPC017 NPC 24H-pdgf receptor tyrosine kinase inhibitor i-10.0
